Organism: Homo sapiens
Source: Enrichr library LINCS L1000 Chem Pert
Set type: genes differentially expressed after treatment with a drug or compound
Resource: https://clue.io/

Up-regulated or higher (67):
- NUDT21 (nudix hydrolase 21)
- ARL6IP4 (ARF like GTPase 6 interacting protein 4)
- BAHCC1 (BAH domain and coiled-coil containing 1)
- ACTL7A (actin like 7A)
- TBC1D1 (TBC1 domain family member 1)
- MBNL1 (muscleblind like splicing regulator 1)
- CDYL (chromodomain Y like)
- INHBE (inhibin subunit beta E)
- APMAP (adipocyte plasma membrane associated protein)
- PCNA (proliferating cell nuclear antigen)
- TAF1A (TATA-box binding protein associated factor, RNA polymerase I subunit A)
- WFDC8 (WAP four-disulfide core domain 8)
- TRAPPC2 (trafficking protein particle complex subunit 2)
- ARIH2 (ariadne RBR E3 ubiquitin protein ligase 2)
- CCHCR1 (coiled-coil alpha-helical rod protein 1)
- HLA-B (major histocompatibility complex, class I, B)
- LINC01565 (long independently transcribed non-coding RNA 1565)
- CYP2R1 (cytochrome P450 family 2 subfamily R member 1)
- ICMT (isoprenylcysteine carboxyl methyltransferase)
- ALDH7A1 (aldehyde dehydrogenase 7 family member A1)
- AKR1A1 (aldo-keto reductase family 1 member A1)
- DKK3 (dickkopf Wnt signaling pathway inhibitor 3)
- MTMR1 (myotubularin related protein 1)
- ZNF783 (zinc finger protein 783)
- VIPAS39 (VPS33B interacting protein, apical-basolateral polarity regulator, spe-39 homolog)
- ZNF79 (zinc finger protein 79)
- HLA-DRA (major histocompatibility complex, class II, DR alpha)
- ALX3 (ALX homeobox 3)
- ATXN2L (ataxin 2 like)
- MIS18A (MIS18 kinetochore protein A)
- ITGB5 (integrin subunit beta 5)
- CA4 (carbonic anhydrase 4)
- OTOF (otoferlin)
- CDC14B (cell division cycle 14B)
- ZNF787 (zinc finger protein 787)
- FAM234B (family with sequence similarity 234 member B)
- DTNA (dystrobrevin alpha)
- ZNHIT3 (zinc finger HIT-type containing 3)
- KNL1 (kinetochore scaffold 1)
- EI24 (EI24 autophagy associated transmembrane protein)
- MTHFD2 (methylenetetrahydrofolate dehydrogenase (NADP+ dependent) 2, methenyltetrahydrofolate cyclohydrolase)
- RAD50 (RAD50 double strand break repair protein)
- ZNHIT2 (zinc finger HIT-type containing 2)
- IMPG1 (interphotoreceptor matrix proteoglycan 1)
- ATP6V0C (ATPase H+ transporting V0 subunit c)
- KCNN4 (potassium calcium-activated channel subfamily N member 4)
- AKIRIN2-AS1
- DTNB (dystrobrevin beta)
- ARHGAP22 (Rho GTPase activating protein 22)
- ZNHIT6 (zinc finger HIT-type containing 6)
- HAVCR1 (hepatitis A virus cellular receptor 1)
- EIF2B3 (eukaryotic translation initiation factor 2B subunit gamma)
- ATP11B (ATPase phospholipid transporting 11B (putative))
- HDAC6 (histone deacetylase 6)
- CYLD (CYLD lysine 63 deubiquitinase)
- DNAJB4 (DnaJ heat shock protein family (Hsp40) member B4)
- ARHGAP19 (Rho GTPase activating protein 19)
- JAK1 (Janus kinase 1)
- WASHC3 (WASH complex subunit 3)
- ITGA2B (integrin subunit alpha 2b)
- ALG12 (ALG12 alpha-1,6-mannosyltransferase)
- OR1D2 (olfactory receptor family 1 subfamily D member 2)
- CCND2 (cyclin D2)
- OLFML2B (olfactomedin like 2B)
- ME2 (malic enzyme 2)
- GAPDH (glyceraldehyde-3-phosphate dehydrogenase)
- HCN2 (hyperpolarization activated cyclic nucleotide gated potassium and sodium channel 2)

Down-regulated or lower (102):
ABCE1, ABCG1, ACO2, ACOX1, ACTN2, ADAM12, ADCY2, ADH5, ADI1, AIMP1, AKT1, AKTIP, ALDH18A1, ANK1, ANKMY1, ANKRD49, APC, ARID5B, ARTN, ASB8, ASIC3, ASS1, ATP1A1, ATP8B4, BABAM2,
BCAP29, C11orf71, CALCRL, CALM3, CALR, CBLB, CCDC59, CCL22, CCL8, CCNC, CD1E, CD33, CD7, CDK2, CDKN2D, CENPM, CEP97, CNOT4, COMT, COPB2, COX7A2, CREB1, CSGALNACT2, CSNK2A1, CSPG4,
CYP4B1, DBR1, DDX3X, DDX52, DECR1, DHRS12, DMTN, DNAH6, DNAJC9, DOP1A, DUSP3, DUSP4, EID1, EIF5A2, ELOVL6, ERBB2, FAIM, FASTKD1, FOLH1, GAPVD1, GATA3, GNAI3, GREM2, GRIN1, HLA-DQB1,
IGFBP1, IL22RA1, ILRUN, IQGAP1, LOXL1, LSR, MAPKAPK2, MCOLN1, MYL9, NAV2, NUS1P3, PPIA, PRCP, PSMD9, RAB11B, RECK, SHB, SNHG20, SPAG7, ST3GAL5, TGFBR2, TMEM109, TMEM258, TP53BP1, WASF3,
WIPI1, XBP1

Gene set: CPC006 HA1E 24H-cyt997-1.0
